Organism: Homo sapiens
Source: Harmonizome dataset Carcinogenome Chemical Perturbation Carcinogenicity Signatures
Set type: small molecule perturbation
Association: gene-small molecule perturbation associations by differential expression of gene following small molecule perturbation
Measurement: gene expression by L1000 assay

Increased expression (1000):
MOK, SLC27A3, BPHL, NPDC1, DYNLT3, UBE2L6, STIMATE, RFNG, CEBPD, CIAO3, TRAPPC6A, CDC45, TESK1, GHR, TENT4A, PLP2, SMIM40, LSR, P4HTM, FUT1, NGRN, TIMP2, PRKX, PTK2B, H2BC21,
MSRA, MAMLD1, TERT, DCUN1D4, PPP1R13B, DECR1, ITFG1, NOTCH1, ISYNA1, INPP4B, CTSL, PTPN6, TSC22D3, ADGRG1, CAPN1, IFNAR1, NMU, CAB39L, EDN1, RTL8A, GPC1, UBQLN2, CXCR4, MMP2, CCNA1,
CORO1A, MUC1, SOCS2, STK10, SH3BP5, LYN, SH3D19, SUPV3L1, PIK3CA, WDR7, PRR15L, FAABTP, UNC13A, TMEM109, CTSD, RPL39L, CCL2, MEST, PLA2G4A, ITGAE, SDC3, FOS, RAB21, IGFBP3, VPS28,
TLR3, CHN1, ARL4C, AGER, NR1H2, KCNS3, SOX2, TCEA2, IL1B, RAC2, DNMT3A, HEBP1, LPAR3, TIAM1, OXCT1, MARCO, TMEM50A, FBXL12, ISOC1, SNAP29, NOL3, FGFR2, GSTZ1, MYCN, TMEM212,
MTFR1, RB1, RTN2, EML3, KAT2B, SNX7, ABCC5, SHC3, SPTBN2, HTRA1, ATP11B, GAA, DGCR6L, ADGRE5, RGCC, PTGS2, ZFP36, LGMN, MCOLN1, DUSP4, CYB561, FCN3, ADRB2, NCS1, PARP8,
CD63, SQOR, PSMB10, CNPY3, PTK2, SBDS, USP6NL, NVL, ACKR3, GUK1, KIF26B, NPHS1, ADI1, TDRD3, C3AR1, CDH22, SLC6A8, HAT1, PSME3IP1, INA, GFUS, H1-5, CD200R1, ICAM5, IQGAP1,
SIX3, GSTO1, LAGE3, SLC6A9, KIFBP, GDI1, NDUFB5, SFTPB, SDF4, NCK2, H2BC12, RIPK1, TCIRG1, SNX13, ARHGEF9, NUCB2, HSD17B10, ARHGEF16, BACE2, FZD1, TRAP1, H1-2, IFT54, SLC17A5, ACKR5,
PLCB3, TBXA2R, GFOD1, BUB1B, DENND1B, ALDH7A1, CALM3, UFD1, STAU2, KCNJ5, PCLO, PACSIN1, RNF44, TOMM34, TOP6BL, KCNH2, S100A14, KCNMB4, TFAP2A, GRHL2, CDCA4, ANGPTL3, SUSD4, RIPPLY2-CYB5R4, BHMT,
PSMD9, SPINT1, HTATSF1, HOXB3, AP3S1, SLC15A3, CSPG4, KCNK3, SLC35B1, CD9, FGF5, CCDC25, SSR4, ATP6V1F, PODXL2, SLC34A2, NKAIN1, REC8, CREG1, PTH1R, TMEM259, ZIM3, SLC6A3, HADH, VAV3,
SEPTIN5, ZNF467, CD300A, RGS19, CYP4B1, MAPK12, SLC27A6, PICK1, PTMS, DENND1A, DNASE1L1, BZW2, LOXL1, CD5L, LRPAP1, MOCS1, HOXA3, BTG3, MAGI2, MMP24OS, RND3, TBX6, COL2A1, GPR153, EFR3B,
MYL9, ADAM9, MAN1A2, LMX1B, TFDP2, ALOX5, RMDN3, DYRK3, TMSB15C, ALK, DNASE2, TNNT1, LAMP3, ZNF804A, SCRN3, STXBP2, VRTN, EMILIN2, MORN1, DGKA, ACOT13, SORCS3, IPO13, SARM1, TUSC3,
RNF103-CHMP3, IFT38, APOE, LGI2, NEUROG1, EID1, EPHA7, PODNL1, PILRA, ATG12, ADAP2, PARP6, DCUN1D2, PTCRA, RALYL, TMEM40, PLCH2, HSD17B1, PTPRK, CMC4, RAI14, IL10RB, ZNF362, SLC4A5, ANKRD6,
CKMT1A, NXPH4, CUBN, MSR1, INPP5B, CALHM2, TYROBP, H2AJ, FCHO1, FSCN2, MOGAT3, POLR1B, SCD5, TMEM50B, LRRK1, ADRA2B, SV2A, ZNF440, MEIS2, CYP26A1, LAP3, SDK2, FLT4, GNG10, VSX1,
SPI1, PLPPR4, RAB4A, ADIRF, PTPRU, IKBKB, ITGB7, FABP3, CHKB, MGMT, UBE2W, TMEM35A, TAGLN3, KIAA1614, ERVMER34-1, MECP2, CAMK1D, QTMAN, GAL3ST4, RUFY1, PROS1, CHST1, ECM1, PLPBP, NUCB1,
STX12, TREH, CLIC5, PRCP, PVRIG, EPS8L1, SYNJ2BP, MMP15, NPTX2, MCUR1, RPS6KA6, TLE5, PIH1D1, PCOLCE2, HAGH, H2BC6, ST8SIA3, LILRB5, BEX3, LPAR2, CCRL2, FAM246A, ZNF358, CADM1, IL15RA,
SLCO3A1, SYP, SPATA7, SMYD3, SIGLEC1, SEMA3E, TDP2, SFXN3, EPHA3, HSPB1, GPR50, TRIM39-RPP21, STARD8, CA4, EXD3, COXFA4L2, GMPR, PSME2, SRD5A2, BMP5, RUNX1, MTERF4, TBC1D30, HPCAL1, XRCC2,
TEX13A, FABP6, WFDC1, CACNA2D2, TMEM35B, WNT7A, PAFAH2, FKBP8, PRMT8, PCK1, OR7C2, NMRK1, PRSS22, FST, HEMK2, FUT5, NCF2, BEX4, IKZF4, PROZ, CERT1, MAN2B1, LDOC1, H1-4, HPSE,
SPARC, BCL11A, AMELY, SECTM1, SLC29A3, MEGF6, TMEM63A, JAG2, GBA3, WNT7B, MAPK8IP2, ATF3, DHRS7, GADD45A, HS6ST1, CDK3, OLR1, TRIM2, ENY2, RSAD2, ARL3, GAS6, CTSV, TMEM158, GPR45,
GNB3, APOBR, ADAMTS13, PKMYT1, ECH1, DUOX1, KANK3, PRRG4, KLHL1, SNCG, GTF3A, HS3ST3A1, SLC34A1, RIPK4, MICALL2, NAB2, SLC2A11, CNOT3, PRKAG2, CNPY4, RBM8A, ULK1, CASP2, PKD1, ALDOC,
MMP1, E2F2, MTMR1, KIR3DL1, CSNK1E, CPSF4, CTSO, RNF128, HCK, ANGPTL2, TRANK1, BCAP31, ANKRD46, ZNF124, PPM1E, SLC11A1, CASP10, ZNF33B, YWHAZ, KL, ZDHHC11B, GPR85, DGAT1, STMN3, REM1,
POLH, FGF23, MED15, RBM41, VSIG4, BAMBI, TEX14, CLTB, CRYZL1, VIM, PRSS12, SLC22A17, ACYP2, CNTNAP3B, WNT11, NTAN1, FBXW4, RIDA, CYP39A1, GPM6A, GBX2, CDKL3, SLC4A8, SAMD14, HSF1,
PEDS1, C1GALT1C1, GABRG3, SLC18A3, ADGRB2, CLEC4M, NEBL, PCDHB11, FGD1, FUT3, NENF, ARMCX5-GPRASP2, FAIM, HTR2C, SHOX2, GNS, ATF6, C5AR1, G6PC2, HPGDS, SLITRK2, ESRP1, GABRA3, PLEKHG5, CACNA1C,
LAIR1, WNT8B, ENPEP, BEST2, ARRB2, HTR1E, DBN1, ATP6V1B1, ZNF205, SREK1IP1, BCAM, POLR2K, PRSS23, IFI6, GADD45B, GPR12, CETN3, SCNN1A, RUVBL1, SCNN1D, KCNMA1, HLA-DRA, PBLD, PHKA1, THAP10,
HCAR3, SORBS3, ZFR2, L1CAM, RAMP2, CLEC5A, RHBDL1, TRAPPC14, SMAD6, GUCA2B, F8, CRIP2, CANX, MYO1F, E2F1, BSG, FCGR3B, MOB3B, INPP5K, ONECUT1, FAM204A, RCBTB2, SLIT3, SSR3, ADM,
NIPAL3, NHLH2, CPNE7, CYP11B2, NHLRC2, SNX10, DKK3, ARF3, ACE, ITM2C, FAH, PPP2R5C, RPA3, SSTR2, SERPINA5, PROP1, NRXN3, CD44, NDUFB2, FRMD4B, CERS6, CAMSAP2, CTNND1, GHRH, SLC22A4,
ARHGEF4, ELMO3, ALDOB, SCG3, P2RX4, ST6GALNAC5, MAP6D1, PTPRN, TRPV4, H2AC7, MKNK1, HUNK, HSF4, TRAPPC9, MTM1, CABP5, CLDN14, SUGCT, XPNPEP3, LMAN1L, SPEG, GRIN2C, DNAI4, RGPD1, KCNA4,
DFFA, EEF1A2, COX7C, SIGLEC9, APLP1, ETV7, SCGB1A1, NHERF2, RGS10, GATA2, MAPK3, SACK1E, CPLX3, ZNF354A, ARID3B, TAOK1, PLA2G7, ZNF710, AGPAT2, ANXA8L1, VAMP4, TREM1, PCDH17, ADH7, CYP4A11,
PCDHA9, MYBL1, HPCA, SH2B2, CDHR5, THSD4, VGLL1, USP46, FOXD1, RHBDF1, PHF13, FFAR3, AMN, ADGRF1, SAMD4B, SLC9A3, FOXC1, MMAB, MBD5, KRT86, RTL10, PNMA3, GRB7, KCNQ1, SNCA,
SLC13A4, NNAT, ASIC1, RAB40C, CYTH3, PSPN, FPR3, PLEKHA1, NAA10, EPN2, RAI2, GPR162, RANBP17, FIS1, YIPF4, FUT6, EPHX1, VIPR1, PDE9A, DNM1, KIT, XRCC3, C1QA, H1-3, TBCA,
ATF7, CLXN, GPR87, PPP5C, RAB13, FSHB, CISH, BTK, NFASC, COBLL1, GNL1, KCNA1, TRPV6, RTP4, PSG2, TMEM204, PKD2L1, RASA4, CNGA1, RAPGEF1, HOXB1, DSCC1, FGF12, GDAP2, PLA2G2F,
ACADS, DCTN4, ZNF589, ITGA1, SFT2D2, HOXC5, APOA4, MID2, KCNB2, RASL11B, BNC1, TMEM140, METRN, DCTN1, RPS6KA5, ZBTB7C, TEP1, SERPING1, PHKG2, GDAP1L1, AP3B2, MECR, CD47, UBE2J1, GRIN2A,
TBC1D22B, MAPK9, WDR76, FCGR2B, CAMLG, NEU2, XPNPEP2, RBM34, DNAJC17, PTPN14, EML1, AJAP1, RWDD1, RHOQ, CXXC4, PCGF1, CCDC85B, CCDC181, SLC5A2, APBB3, SPAG8, PPFIA3, POM121, NXPH3, BCAT2,
ZC4H2, FOLR3, PRKCE, SPIDR, MBTD1, H2BC15, PMAIP1, TCEAL9, H4C15, HMGN5, OPRK1, LOC107985101, CHRFAM7A, TLR1, CEBPE, SYBU, LY6E, DGCR2, HS3ST2, PPA1, ASPN, ADH1B, CCDC106, TXNDC15, SFTPD,
KCNIP1, SIGLEC6, OS9, ANO2, SOX18, FKBP6, CTBP2, GPR27, DRD2, PARP1, MACO1, ST7L, CACNB3, YIPF3, RTL8C, CCNH, WRNIP1, FZD10, DAPP1, ACVR1, ZNF395, CBLN1, PCDHA10, ALAS1, CDK18,
TOP3B, STN1, MEFV, AUP1, ARMCX4, NQO2, SLCO2A1, ALPL, HOXB5, DRAM1, DSE, DCTD, H2BC3, CLDN7, OR2C1, KRT32, PELI1, FGFR4, SPTLC3, CELSR1, PTGER2, TAFAZZIN, CYP2A6, ROGDI, DDX42,
RRS1, MMP13, KANSL3, SLC26A1, PLAAT2, DAPL1, SFTPC, EMC10, FOXF2, ARHGAP15, BRINP1, PLEKHG6, TSPAN12, TBKBP1, MAGEA8, CREBL2, CRHBP, UBE2Q1, DMTF1, MATN4, PLAAT1, STEEP1, FCN2, ANXA11, USP53,
ZBED2, MMP11, PLG, KCNK10, VWA5A, RNASEL, ANKS1A, NPR1, C5AR2, C2CD3, SSTR4, TLX2, THBS3, MAPK11, PIK3R5, JCAD, SLC25A1, PGAP4, GJB4, CYB5R1, COX7A2L, ZBTB48, IDS, ACKR2, ZNF548,
NPL, MN1, COL1A2, AOC3, NOTCH4, CTTN, FRMD4A, PEX2, TBX1, CLEC7A, GSTT4, MRC2, TMED10, ARHGAP8, U2AF2, ZNF611, KIAA0408, SLC7A4, SLC26A4, TAC3, NIPAL2, FGF18, FLT1, PSG11, KRT3,
SH2D3A, RADX, CHRNG, CNIH4, SLC17A1, TCN2, CA7, KCNIP2, MAN2A2, PTPRB, ADGRL1, LPXN, CERK, ATOH1, PPT1, ITGA8, VEGFA, DDA1, EMX1, ZFAND1, ZNF331, PTTG1IP, B4GALT7, NTF3, RUNDC3A,
RARG, CTIF, LINC02854, CYSLTR1, REX1BD, MILR1, ZNF688, SLC5A4, MINDY3, DNAJC28, HSF2BP, PIGF, UST, COMMD10, UPK3B, PGAP1, KITLG, POU6F2, CYB5R3, SIPA1L3, ST3GAL1, CHST4, RTN4, CHRNB4, ARNT2

Decreased expression (951):
ARFIP2, PUF60, CDC20, PIK3R4, FHL2, KEAP1, CASC3, TCERG1, MYC, CEBPA, NFKBIA, TXLNA, MELK, THAP11, EAPP, SUV39H1, FASTKD5, TIMM9, DNM1L, CASP3, ZW10, PCNA, ABCF3, IER3, ADO,
ABL1, CCNA2, SPAG4, RGS2, TLCD3A, CDK7, GLOD4, CDC25B, TGFBR2, RPP38, RFC2, CDKN1B, MRPS2, MAP3K4, SCAND1, ZDHHC6, KDM3A, TWF2, NCK1, TATDN2, EBNA1BP2, SACM1L, HERPUD1, BLCAP, CLTC,
TXNRD1, PLK1, ICAM3, RNASE7, ATP1B1, SLC7A5, TOP2A, DDIT4, C2CD5, CAB39, PPP2R3C, IBTK, ATMIN, HEATR1, SLC35F2, TRIB3, CLPX, UBE3C, MALT1, DCK, JMJD6, RNMT, MRPL12, TCTN1, DNAJB1,
TRIB1, NLRP2B, DPH2, ANKRD10, FOSL1, DUSP6, IARS2, ALDH1A1, SCAF8, DHX29, COPB1, SRP54, PSMG1, CWC25, USP1, NUP62, KHDC4, CTR9, KIF2C, CEMIP2, ZBTB35, MCM3, NRBF2, PIP4K2B, GCNT3,
NUP85, POLE2, TBC1D4, PSMD3, FZD7, RBM15B, ARID5B, ASCC3, SYNGAP1, NRIP1, SF3A1, SLC25A13, TEFM, IST1, UBP1, SMG8, RNF220, RBM14-RBM4, ACBD3, TRPC4AP, NOC3L, ZNF518A, AARS1, SESN1, HMGCS1,
NOLC1, LBR, FAT1, MUL1, AFG3L2, ZNF146, C5, SPDL1, LASP1, SEC16A, ZZZ3, INPP1, WDR82, BDH1, SNIP1, RLF, PPP1R8, DLGAP5, CYTH1, TIMM13, BCL10, UTP20, TTC4, RHOF, TLE1,
TOMM70, FRAT2, GEMIN2, VAPA, TOP2B, DUSP14, ABCE1, MACF1, RBL1, RBM7, RBM39, ZBTB11, INTS3, TMEM186, POLR3E, PRDX1, PRKCD, UTP11, NCBP3, NUP98, SIAH2, SLC25A46, DGKD, WDR43, THUMPD1,
KLHDC2, CDC123, MARCKSL1, NELFB, MLEC, MAPK1IP1L, USP22, TFB1M, CSTF3, DBF4, TRAPPC4, LTN1, SLC25A44, PMPCA, EIF4H, MYLK, LIPG, ZCCHC8, HLA-DMA, G3BP1, LARP4, SPATA2, CHERP, DNTTIP2, PRPF38B,
TFB2M, AAR2, LRP10, AKAP8, SRRD, CAPN7, GPATCH8, MYO5C, CCNF, CHEK2, EEIG1, XPO1, TRAPPC3, ZBTB24, S100PBP, CCNB2, ID2, SUCO, MRM3, UBE4A, IER2, IGFBP4, ARCN1, NASP, BLVRA,
ANKRD17, PUM2, LDHD, RRP12, CKAP5, LRRC59, ASXL1, SKIC2, SHOC2, POLR2I, PRMT3, NUP43, INTS13, GALE, UAP1, MED24, ZNF207, MRPL17, SDHAF1, REXO4, MGA, ZDHHC7, KIF14, DDX10, MARCHF7,
RABGEF1, GOLPH3, CCDC86, KIF13B, PLAGL2, CHMP6, PSRC1, DDX28, TMEM11, PSMB8, RRAGA, CHMP1A, IFRD2, ZBED5, CHEK1, POLD4, MFAP1, GTF2A2, VDAC1, CEP76, TIPIN, TUFM, MBIP, NRDC, GEMIN4,
TMEM97, GGNBP2, TBP, ERBB2, HNRNPA2B1, IQGAP2, SUZ12, MAK16, EMC8, IPO7, TMEM185B, PFAS, ILK, GRWD1, JAK1, ADAM10, SENP6, UTP3, FBXO34, ALG6, IL21R, TFIP11, HOMER1, STIL, MDN1,
CD320, USP14, AGMAT, RSAD1, NOP56, DCPH1, CDC6, ARID4B, TNFRSF1A, RHOG, PRPF39, SLC19A2, DHRS2, ZPR1, MRPS7, PACSIN3, ZBTB38, SDAD1, SPPL2A, EGF, U2SURP, NPLOC4, SNRPB, FCER2, TCP1,
QTRT2, MED17, DIABLO, GFPT1, DAZAP1, CEBPG, PPM1D, LACTB2, PPP1CC, GALNT10, VTA1, PDCD6IP, SBNO1, KAT7, PDCD11, NOP16, DEPDC1, CHKA, SEC23A, LDHA, TSPYL1, RTCB, ELF2, SPTAN1, ZNF184,
TRIM28, RBM28, SETX, ETFB, ZNF443, SACS, HDAC1, KRT10, NID2, LRRC20, GNL3, APMAP, THAP12, LTF, SUPT16H, CENPN, ADNP, PSMC6, SLC2A6, SS18L2, LRRC47, RPAP3, ABCC2, EIF4ENIF1, OXSM,
HNRNPH2, RNF4, MKRN2, ZNF281, LGR4, MRPL16, UGDH, DHX15, CH25H, AXIN1, HOXA5, GNA11, BIRC2, PLEKHJ1, TTI1, ZNHIT6, PNRC2, CCT3, BCLAF1, JPT1, NOL8, KDM2A, HAPSTR1, CENPC, TRIAP1,
DDB1, USP8, APPL1, BMP4, TPX2, PALB2, SEC23IP, MRPL46, SEC13, HMGCR, CTCF, GLG1, FEN1, MRFAP1L1, TJP1, KRT7, IL32, NANS, AKAP10, AGR2, REST, PUM1, KDM5A, MEX3C, SPRY1,
FNBP4, RBM15, GABPB1, NINJ2, ETNK1, YTHDF3, SF3B3, COMMD3-BMI1, PNN, ODF2, PDF, PPP2R2A, TMOD3, CRY1, MAT2A, NPC1, CORO2B, NISCH, SLC25A32, MRPL58, BATF3, VPREB1, NOL11, NUP153, SSUH2,
RESF1, ZNF7, EDC4, NAP1L4, ARGLU1, CLTA, RETREG3, EIF4A3, SETD5, MRPL18, RIOX1, CYP7A1, NCAPH, FAM53C, SRSF2, DDX19A, CTPS1, YTHDF2, DDX52, MRPS35, UQCRFS1, C1S, NUP88, BLTP3B, MSANTD2,
COA3, SAV1, CDK2AP2, BRIX1, VPS4B, CNNM4, GTF3C4, CRNKL1, GMFB, PPIP5K2, EGR1, SLC3A2, RPS6KC1, FBXO5, FLNB, ALDH2, BCOR, AATF, YRDC, ARID4A, TDG, FAM222B, DDX54, ARPC5L, MSL2,
TRAF1, HNRNPDL, PTCD3, GPR22, TSC1, TNFRSF21, KCTD7, SYNGR2, DLAT, ZNF217, STOML2, RIOK2, PSMG2, GMPPA, PEBP1, WDR6, CCNO, MCM10, TBC1D13, RPS6KA1, MEN1, CDK5RAP1, VCP, WTAP, SF3A2,
CHD1, RBM12, EPS15, MTO1, TRAFD1, MAD2L1, FOXK2, SERBP1, TRIM68, TRIP10, NUP133, G3BP2, MSL1, WEE1, NCOA6, DOLK, RNF38, CCL17, WAPL, ICE1, PAPPA, IRF2, EPB41L2, EIF6, PREB,
TSC22D4, ZNF106, CLIP2, YTHDC1, SLC17A9, MINDY1, USO1, SETD2, UQCR10, ESF1, ZNHIT3, SSNA1, SMC4, BRD3, GAR1, IL17B, MYBPC1, GRPEL1, LANCL2, HIVEP2, AP1G1, CDA, CDK12, KBTBD4, PRPF19,
WDR37, CDKN2AIP, NPY, POLA1, POU2AF1, SLC7A11, RNASEH2A, ZNF266, CDC50A, SNRNP25, POM121C, MID1IP1, SYNRG, SASH3, FBXO11, ZMPSTE24, PSMC4, IARS1, PPP4R1, YLPM1, CMC2, F2RL1, PPID, PIM2, PDCD2,
RPL36AL, ABCF1, ITPA, SNX5, BRD1, RRP1B, NFS1, PRPF4, PPP4R3B, NUDCD3, SLC30A9, NEK2, GNL2, CENPA, HMGCS2, MAPK6, GPATCH1, ZNF263, RIC8A, PRUNE1, LOC124908558, TMEM267, YARS1, FBXL4, DNMT3B,
CDCA3, HHEX, MAP2K4, MYOM2, ANAPC1, NAV3, MAP3K14, EIF3B, YARS2, ARFGAP2, PGM3, ITCH, CNOT7, DDX46, RAB5C, LRIG3, NIP7, RAN, TFF1, SETD1B, ANKRD40, MSH6, ARPP19, PLOD1, DNMBP,
GPATCH3, CYP24A1, SNX11, MRGBP, ATG101, TIMM10B, NUP160, NLRX1, TSR1, HSPA8, EFL1, S100A3, RAB22A, S100P, TNFAIP8, SF3B5, PARP2, CHSY1, RYR1, RANBP2, KIF11, STX5, ISG20L2, DDX47, PSMD7,
SNAPC1, PRSS3, HMOX1, SPG7, FTSJ3, GRB14, POLR2D, MTG1, KANSL2, IGF2BP2, MPHOSPH10, ZNF267, ZC3H4, VAPB, FPGS, ABTB2, IGLL1, TASOR2, RTRAF, MIS12, LIMA1, SKAP2, FYN, TFAM, ATP5MC1,
DPF2, CAAP1, MRPS34, PIAS3, PPRC1, RAB5A, PDS5A, CTDSP1, TRIM32, LOC128031832, NAT10, ACAD8, WIPF2, LARS2, AP1AR, NOP2, TFPI, PWP1, POLR2G, WBP1L, ZNF202, DHRS11, AKR1B10, PDLIM1, EXTL2,
VGLL4, PIK3C2G, APPBP2, VCPKMT, LRRC42, SPOP, SHCBP1, ELOVL2, TACC3, PMF1-BGLAP, AP2B1, H2AX, DMXL1, ERAL1, FBL, CARM1, APOH, PSMD11, MYO18A, SPINK1, RNF103, OXA1L, SLC52A2, CHUK, DDX23,
RNF111, ACTG1, BST2, UBA2, ENDOG, API5, AHSA1, BNIP2, RELB, TMED1, FAM216A, GARRE1, SFPQ, PMP2, ZNF574, MVP, DNAJB2, TMSB4X, SSH1, TASP1, URB2, SLC61A1, RCOR1, SF1, TM9SF2,
UBA3, CDR2L, IRS2, GRSF1, TMEM115, ELOA, KRT14, FGL1, INSIG2, GTF2E2, ANXA13, SLPI, DLST, DUSP13A, ITPR1, SDHD, LYSET, SCCPDH, PES1, LRRC31, ANKRD1, RNFT1-DT, EDEM1, LYRM1, HNRNPR,
TASOR, CBLL1, GNE, NEK4, CCR7, SMAP1, RALGAPB, ARHGAP19, RAB9A, IGF2R, FEM1B, CYBC1, ODAM, SERPINH1, ADIPOR2, RAB15, GAPVD1, RBM25, RBM42, SNRPB2, CRISPLD2, UBA5, ABRAXAS2, TM4SF1, TIMP4,
UQCC1, UBE2S, GALK1, PHB1, LGSN, IGFBP1, UBAP1, ARSL, MSX1, GFPT2, IMPA1, GOLGA3, EXOSC9, TOR1AIP2, GPX7, RCHY1, HSPE1, RNF31, RBBP4, NGLY1, TMEM33, BAG2, KCTD2, CDKN3, KDM1A,
INSL4, USP9X, USP19, MRPS17, PRCC, VPS4A, MAGED1, ASDURF, KRT18, ELAPOR1, RALGDS, TESC, MYH6, MDC1, PTGES, RBMS3, PSMB1, IDH1, ZMIZ1, SIRPG, RPH3AL, CSTF1, UBB, EFNB2, AURKA,
DNAAF2, UBA6, WDR59, GYS1, FAM193A, POU4F1, NELFA, IPCEF1, CHPT1, SMPX, SLC22A3, RASSF1, NDC1, TCOF1, WDR12, FOXO1, TSPYL4, GTPBP6, STT3A, CDR2, RSRC2, CD200, HDAC2, CGRRF1, XPO6,
PYCR1, NUP54, MAP7D1, NAA15, ANAPC5, FA2H, OTUD3, LMNB1, NEDD8, IGFBP6, HSD17B2, TENM4, SEMA4D, PRPSAP1, PSMB3, SELL, PDCD5, RNPS1, PANK2, SQSTM1, CENPE, TMEM147, AKAP17A, TBC1D3G, GCC1,
GTF3C1, SF3B4, INSL3, CCDC22, TSFM, RPS6KB1, GPR107, TAGLN, RCC1L, TBL1X, DDX18, RABGGTB, WSB2, TBPL1, TTK, MIS18BP1, LAMB3, ZCCHC24, RBM23, UTP6, CSGALNACT1, PTP4A2, KIN, NLE1, SMG5,
GPX2

Set: CRCGN008_HEPG2_24H:C20
mitoxantrone 10.0 um perturbation at 24 h in HEPG2 (Carcinogenome)
